RS-67506
Homo sapiens, Enrichr library LINCS L1000 Chem Pert Consensus Sigs

Set type: genes differentially expressed after treatment with a drug or compound
Resource: https://maayanlab.cloud/sigcom-lincs/#/Download

Up-regulated or higher (247):
NAV2, ORM1, IL7, TSC22D2, LDLRAD4, MUC5AC, RAP2A, GREM1, ATP9A, TFAP2C, IGFBP5, ENPP1, DMD, TF, PDGFRA, TOX3, CFH, CLEC2B, OPHN1, ALCAM, CETN2, ITIH5, PALMD, S100P, SLC12A2,
HDAC1, TDO2, TJP3, C7, FILIP1L, MMP7, BLNK, FOXF1, IFI44L, AIM2, MAF, SMC1A, IGSF6, SRD5A1, CLTC, ALB, HMG20B, CCR1, SERPINA1, DIO2, GABRP, SCML1, RRAGD, BST2, TRIM2,
EFEMP1, MAFB, CTSK, ADH5, SYNM, SELENOP, CALR, ADH1C, CFI, ATP6V1D, GPR137B, COL21A1, HEY1, CXCL10, GBP2, MS4A1, SERPINA5, NCALD, FGL1, CYP39A1, MYLK, EIF3D, RGL1, HSPH1, PTCH1,
GSN, PPIF, ST6GAL1, SERPINA6, TMT1A, CXCL13, SDC2, ZFP36L1, COL14A1, MTERF3, MCAM, MPDZ, FN1, DCN, CSF2RB, MITF, LY6E, MUC5B, SH3BGRL, IFI27, ALDH4A1, FOXO1, PRKAR1A, TGFBI, KMO,
CALD1, WSB1, FRMD4A, CCL4, USP6NL, PITPNB, A2M, CD40, ARHGDIB, ANO1, GNG11, ABCG2, ZFYVE16, EGR2, MOXD1, PLA2G7, UQCRH, NID1, WNT5A, SLC6A14, MGLL, GAS1, RGS5, FUCA1, POLR2K,
IDO1, NR2F2, IGF1, FAT4, ERGIC2, ENTPD1, POU2AF1, OXTR, HLA-DMB, PTGIS, IFI6, TGFBR2, ALDH1A1, TNC, IFI44, ABCA8, ITIH3, PLEKHA5, ASAP1, TCN1, CHN1, QPCT, FGG, ITIH2, P2RY14,
MAGEA3, CXCL11, KYNU, MARCKSL1, FGA, TM4SF4, GC, KCNJ2, LPAR6, COL5A1, LMO2, IL6ST, F5, CFHR2, RAMP1, ROBO1, NGRN, STOM, GIMAP4, C1R, PSCA, MMP12, PLCB4, PAX5, EPS8,
PLXNB2, HSPA8, FGB, ACP5, ADGRG2, AMBP, PTDSS1, CEACAM5, EGR3, RASSF2, TSPAN8, OAS3, AMIGO2, MMP1, RPS6KA5, PEBP1, UQCRB, HS3ST1, OGN, KIT, PABPC3, PTGFR, CHI3L1, C4BPA, NFIB,
NPL, FMO3, GRAMD1C, FGFR1, APOH, MX1, PER3, NDE1, SRC, PLA1A, CXCL9, ZNF586, IFT25, AQP1, DLK1, CEACAM7, IDH2, MANSC1, ACTG2, RIPK4, CCL19, IL33, MEOX1, GSDME, APOB,
COL7A1, HLF, ALDH9A1, GRB7, SFRP1, ADH1B, CYP2C8, GPNMB, APOD, EIF3E, ZBTB20, MTUS1, RBM5, GBP1, TFPI2, CD200, MAGEA6, CDC25A, PLN, CCL21, TCIM, MN1

Down-regulated or lower (236):
NEFH, RBM34, CXCL8, SPATS2L, FLT3, CEBPG, AKR1C1, CD177, VEGFA, PRKAR2B, RBKS, PLXNA2, FLG, RBBP8, LRP2, MS4A3, SLC35A3, CPB1, TCEA2, STC2, PRPF4, ERBB4, CHMP4A, ELANE, TNFRSF21,
MYB, DDX3Y, TACSTD2, BEX1, ESM1, MAP7, ZIC1, LIF, NAV3, NPR3, HBEGF, DOK5, COG2, CTSG, NREP, SERTAD2, S100A10, ARMCX1, SST, AKR1C2, SLC3A2, S100A6, PYCARD, KLF9, JAG1,
INHBA, SLC39A6, RGCC, GALNT3, ATP2C1, KHDRBS3, CHGB, PFDN6, MVP, TLK2, TNFRSF12A, PLVAP, YWHAH, KLF5, CPA3, CCDC88A, PLAUR, FBXO11, MOK, NOTCH2, ASNS, HBD, AOC1, DSP, FOSL2,
SPOCK2, CLDN7, TARP, DLD, CHMP3, FLOT1, GADD45A, TSPAN7, IRX5, ABHD17B, HIRA, TP53I3, ADM, TAGLN, BEX4, BCAM, PTBP3, ACTC1, IL1A, PTX3, RHOF, PODXL, CHAC1, GGPS1, NPTX2,
NRCAM, COXFA4L2, ARHGAP29, TUFT1, APBB2, SH3BGR, MICAL2, RNASE3, AZU1, OBSL1, IL32, TCTA, HMOX1, HACD1, LRRN3, STK10, ANXA2, RPS4Y1, CST7, CAPN2, VLDLR, RNASE2, GPC1, CA12, DACH1,
ITGB2, TNNC1, NDRG1, ANXA11, TENT5A, NKX3-1, ADD3, FAM117A, POSTN, CAPG, FUT1, HERPUD1, PDE4A, KRT14, SLN, FOLR1, CRIP1, MPO, SELPLG, KLF6, NRIP3, FOSL1, DDIT4, VTCN1, NUDT11,
ETS1, UCHL1, GCG, BDKRB1, FAM3C, CPVL, CKM, TUBB6, BCL11A, EPCAM, PLK2, RRS1, TNNT1, PARP2, P3H2, GAS6, F2RL1, EZR, KLF4, KDM5D, BAG3, CEACAM8, MRPS16, LTF, CALB1,
IGFBP6, ARL4C, TNIP1, AKR1B1, HEBP2, TFDP2, RAB25, SLC14A1, FNDC3B, SPINK2, EPHB6, NDFIP1, KRT6A, SLC2A5, EIF1AY, TM4SF1, S100A14, DUSP5, KRT5, FST, LRRC32, HOMER3, EREG, CDC42, PDGFC,
RHOB, CRYAB, KRT19, G0S2, SLC6A8, SERPINI1, ZFP36L2, TGIF1, TEK, ARMCX2, BMP2, RGS10, IGFBP2, SPINT2, KLF11, ADA2, TTC39A, KRT1, KIF21B, KLF10, KBTBD11, CDK6, RGS4, PPP2R3A, RTN3,
RPRD1A, NAMPT, AKR1C3, CA4, RAD23A, TTN, HDGFL3, SH3YL1, ALOX5AP, STMN2, SFN
